Organism: Homo sapiens
Source: Enrichr library RNAseq Automatic GEO Signatures Human
Set type: genes differentially expressed between conditions of a GEO RNA-seq study

Up-regulated or higher (250):
PRR12, NECAB3, SETD1B, MICALL1, AFF3, INO80E, GATA5, ASPSCR1, GNG7, SPTBN4, PTGIS, CAMTA2, SGSH, HMG20B, DOK7, ATP2A1, AHDC1, CPEB3, CLUH, PHF1, SORCS2, LA16C-3G11.7, NTRK3, CROCC, RBFOX3,
SIDT2, PRRT2, GRAMD4P3, PHYHD1, KCNIP3, EHBP1L1, EGLN2, LZTS2, CYP2D6, ZNF532, MAPK4, GPSM1, TPSG1, PHLDB3, HIF3A, ECHDC2, RNASE10, PNPLA2, FZR1, TINCR, OXCT2P1, RP13-608F4.5, CDC42EP5, REXO1, CHRNA2,
RABEP2, PTPRM, SNRNP70, RAD9A, AC255361.1, PLD2, LCAT, TOM1L2, DPH1, PASK, GGA1, SRF, POU6F1, ADPGK, FBXL8, ERICH1, FGFR3, NISCH, BAIAP2, TNK1, HSD17B14, RP11-40A7.2, CUEDC1, CRTC1, ADAM33,
PRR5, SELENOO, SLC22A20P, SPEG, MIDEAS, UBALD1, LENG8, P2RX2, PITPNM2, AMDHD1, MBD1, ABHD17A, SCAF1, IL18BP, INF2, DDX51, ZNF469, GREB1, KLC2, ING5, SYNGR1, ARRB1, CBX7, PNPLA7, CCDC9,
NOL3, KCNQ4, ESCO1, RHBDF1, EFS, SORBS3, REC8, GRAMD4P2, PUS1, ACOXL, PABIR3, RP11-452D2.2, BICRA, GRAMD4P4, EEF2K, CPLX1, GSTM1, TPTEP1, ADCYAP1R1, COL6A1, NYAP1, MAPK7, THOP1, NEURL4, BEGAIN,
MEF2D, TNS2, SULT2B1, HSF4, LMTK1, ATG4B, RAI1, BAIAP3, MLLT1, ULK1, CCDC136, HSH2D, STAT6, PLIN4, E4F1, HDAC10, MAGI2, METTL21A, NTN1, IL11RA, MYO15B, FXYD6, NLGN2, SYMPK, GNB3,
TNK2, VILL, MAPK8IP3, P2RY11, FXR2, RP11-5A19.5, COL4A4, AKAP8L, TMEM259, PDLIM7, AKT2, SLC22A17, PGM5, SLC25A23, JPH2, COL5A3, ATP1A2, RP11-192H23.4, RUSC2, SMTN, CACTIN, PPP6R2, HSPB6, ZBTB4, FBRSL1,
MROH7, RP11-152F13.13, ZNF385C, RP11-231C14.4, NSMF, DMPK, DIPK1B, TAB1, AKAP17A, INSYN1, CHRDL1, GPR162, CES2, C15orf62, IGSF9B, PPIL2, FBXO31, ADRA1A, ZNF865, CSPG4, TRIOBP, KIF1C, ANO7, ZBTB7A, ARHGAP23,
SGSM2, ACACB, COL4A6, MPP2, MAP7D1, TTC28, INSRR, KDM4B, FHIP2B, MAP3K12, TSPAN18, OTX1, TAF1C, GPC1, FAM131A, MNT, BBS5, JPH4, RP11-365D9.1, IDUA, ARHGEF16, ROBO3, TMEM198B, UNK, LYNX1,
PNCK, EPS8L1, SH3TC1, NBL1, ZNF692, RBPMS2, OGFOD3, PAGR1, BIN1, VIPR1, PTPN18, KY, RNF112, EPN2, MPP3, FLNC, ATN1, LDB3, ZBTB48, RP11-822E23.6, ZSWIM8, CSAD, PIP5K1C, SLC2A4, TBKBP1

Down-regulated or lower (250):
ZNF146 PACRG GPCPD1 CCT5 SOX4 SH3BGRL3 HIF1A BZW1 ZNF148 SYPL1 PPIA CXADR RAC1 TMEM106C RAN MARCHF6 CMTM6 ADAM10 TPR XRN2 CCDC117 CHMP5 ZNF24 BUB3 ERI2
ATP2B1 SHOC2 ATP5PO SMARCE1 RPS27A ATE1 LRPPRC TRIAP1 S100A11 PCMTD2 RPL7 MKI67 CHML F2R POLR2B WASHC5 ARL6IP5 BAG5 CMTR2 UBA3 CCT8 DRAM2 SESN3 YWHAZ CCT6A
SMC2 NAA50 PTMA PIGF CPD ANKIB1 EAPP PDIK1L PGK1 TOP2A MRPL13 RBPJ PLS1 TMED10 RPL39 CPSF3 THOC7 STRBP PTAR1 DSC2 CASK FTH1 STXBP3 YWHAQ CTNNAL1
MEST SLC44A1 LIPA TGIF2-RAB5IF CEBPG NXT2 GPN1 TOP2B SORL1 DSP PIK3R3 PPP1CC VDAC1 WDR48 FAM91A1 SH3YL1 ZNF92 USP9X YIPF5 EIF2S2 ATP9A SLC39A9 CTR9 UCHL5 KLHDC10
PDIA6 EAF1 LMBR1 PSMA1 KLHL9 PCDHGA1 PRKDC FAM3C LAMP2 KLHL12 HPS3 C5orf15 NDC1 STRN MORF4L2 PPP4R3B BCAP29 PLOD2 RALB PDCD10 ARFIP1 IMMT EIF5 SDCBP ARMC1
EIF2AK1 PPP4R2 SMAD5 DSG2 IFNAR1 CANX RP11-744O11.2 CHMP2B PARN RTN3 ANKRD50 INTS8 TRAM1 MYO10 CLTC HLTF ZNF678 GOLT1B MTPN EIF1AX PLEKHF2 PDIA4 RAD21 GNA13 POSTN
PCMTD1 GLO1 RRM1 EPCAM CCDC6 KIAA1143 MNAT1 VPS13C HBP1 CASP3 HSBP1 MRPL35 NEDD1 MAL2 FOCAD ENC1 YWHAB TXNDC5 ATP6V0E1 STT3B HMGB3 TMEM126A NSA2 TMEM123 AP5M1
INTS14 AAGAB HEATR5A TWF1 NAALADL2 OPA1 HADHB ATRN MED10 ARL8B P4HA1 CAPZA1 APPL1 CPNE3 STAG2 GSK3B PPP6C SUB1 SPTLC1 MAP9 PRELID3B POLE4 YWHAG MRPS10 NRAS
IL13RA1 GALNT1 CCT2 ERO1B EPRS1 HNRNPK MAPK6 BBS10 TTC1 EIF3H TMEM168 ARHGAP42 F5 DECR1 RCC2 CSDE1 TASOR CASD1 DCUN1D1 ARHGEF3 CNOT6 SMC3 CCT4 STMN1 ERCC6
TCEA1 SIX4 WDR89 ZMPSTE24 VBP1 RGS10 KPNA2 RAB5A CSNK2A1 ARL6IP1 ZNF254 PSMC2 NAE1 RP11-641D5.1 SNX6 LRIF1 ZNF704 ZBTB33 EIF4G2 IFNGR1 PTBP3 RARS1 SHTN1 CBX3 ACTR2

Gene list: Significance Visibility Multi-Parametric Mri GSE95369 1
Study: GSE95369
